SLC44A1
Homo sapiens, Harmonizome dataset LINCS L1000 CMAP CRISPR Knockout Consensus Signatures

solute carrier family 44 (choline transporter), member 1.  (NCBI Entrez Gene Database, 23446)

Link: https://ncbi.nlm.nih.gov/gene/23446
Set type: gene perturbation
Association: gene-gene associations by differential expression of gene A following perturbation of gene B
Measurement: gene expression by L1000 assay

Increased expression (250):
RPS4Y1, LYZ, ADI1, LSM5, DHDDS, SFRP1, TMT1A, MYBL1, CDCA4, CSTA, PTGS2, KDM5D, BEX1, MT1E, DCXR, CCL19, PRDX2, DLK1, CST3, EIF1AY, MAOA, GINS1, HMGCS1, DKK1, CFD,
TYROBP, CPS1, PBX1, NPM3, PRKAR2B, CLEC7A, CDKN2C, TGFBI, CSF2RB, HSD11B1, PYGB, MAD2L1, CEP15, LEPR, PRPS2, ANPEP, UBE2E3, ITM2A, KLRB1, FADS1, CXCL12, SCD, NANOG, MT1G, SLC25A15,
MT1X, CD3E, POLE3, SORD, CX3CR1, GZMK, MT1H, GSTT1, RPS5, P2RY13, DHRS2, CAV2, NPY1R, SERPINE2, HAL, PRKDC, CLU, AXL, SMS, DTYMK, DIXDC1, CXCL9, ABCC3, LARS1, LY75,
SRGN, LORICRIN, KRT1, FKBP1B, PTGDS, QKI, ID1, MT1HL1, IGSF6, FASN, DMD, RTN1, RAB32, APOC1, MSMO1, CDO1, SLC4A4, RRAS, CD3D, KRT2, HELLS, DPM3, DHCR7, DEGS1, SDHAF3,
FST, PRDX4, ALDH2, LGR4, ELOVL6, NIBAN1, SUCLG2, AQP9, CROCCP2, TMEM14B, POLG2, LITAF, MT1F, STEAP3, NIPSNAP2, PBK, FCGBP, ATP5ME, CHCHD7, DHCR24, FPR1, GNG10, SCAND1, SMC5, EMP3,
UQCR11, RELB, ODC1, RPS17, MT2A, CYP51A1, CIB1, CD2, PAQR3, KRT10, GPC1, NDN, FTH1, CST7, NUDT11, MRPL20, ACTL6A, RFC3, NAP1L1, CHMP6, CYP1B1, RAPSN, ZNF589, RLIG1, RBM3,
LBR, SF3A3, FN1, CHKB, SYBU, SERPINA1, AKR7A2, PPT1, LSM7, BIRC5, SDC4, AK4, APMAP, PXMP2, SAC3D1, P4HB, PEG3, IL2RB, FBXO5, ZNF593, FGL2, TCF7, ITIH2, C1orf174, OGFOD3,
ARHGAP29, SERP1, ACO1, MANSC1, SLC37A4, PLOD2, JADE2, ERI2, PDGFC, ZNF432, DBF4, ABCC4, LTBP1, TRMT5, FEZ1, DIRAS3, CAV1, PSRC1, TOB1, TMX4, NANS, FGL1, ERLIN2, LANCL1, PCNA,
BMPR1A, PTP4A2, TMEM45A, FBN2, CETN2, NDUFB7, ANXA10, GCA, C1orf54, RMI1, SERPINB9, ARHGEF40, RPA3, PRPS1, APOC2, CKS2, JADE1, ITK, IGFBP1, SMCO4, SLC27A5, PDCD4, NMB, HMGB2, FRAT2,
VDAC1, RACGAP1, RFC5, SKP2, GPX4, FAM162A, PLGRKT, NQO2, SLC24A3, CMPK1, ZNF721, ECT2, DCT, COL6A3, METRN, NAP1L3, EIF5A, SIVA1, NME4, EPHX1, NMU, PID1, ARID4A, ANAPC15, PASK

Decreased expression (250):
MAP7, XIC, GNAS, MEF2C, MX1, CCN2, SCGB2A1, CLIC5, IFI27, IFI44, HSPA6, IFIT1, ATF3, SCGB1D2, NFKBIE, RCAN1, PPP1R15A, ECM1, OAS2, RSAD2, CASP10, HSPA1A, DNAJA1, ISG20, PODXL,
CEACAM6, KLK10, MMP11, IFI44L, SLC2A5, AMDHD2, MMP10, RIGI, CLEC2B, SMAD3, LY6E, IFI16, SOX4, SFRP4, USP18, SERPINB8, FOLR1, ARHGEF3, COL11A1, PDZK1IP1, TBX2, CHST11, IRF7, YBX3, TNNC1,
OSBPL10, WASHC4, CHAC1, IFIH1, ISG15, CEACAM1, IFIT3, KLF6, EGR1, PFKFB3, GAB2, RGCC, ZDHHC11, HERC5, AQP3, KHDRBS3, BRD2, HSPH1, EEF1A2, CEACAM5, PRR7, IFI35, ADGRF5, MVP, XAF1,
PAK1, PMAIP1, KLF4, UBE2L6, HMOX1, PPP2R5E, GRIA2, LAMP3, COL10A1, DNAJB1, GADD45A, KRT23, ANGPT2, MX2, EGFL6, DACH1, GSTA1, ENPEP, PLK2, TAP1, VLDLR, OAS3, INPP4B, TDRD7, CXCL1,
TPP1, CALCOCO2, TNFSF4, STX3, PDLIM3, STK10, C21orf91, SPRY1, SPATA20, SPON1, TRANK1, GUCY1A1, KIF5B, WASL, BMP7, BAG3, MBL2, FBXW7, MICB, SP100, ATP6V0E1, TARS1, HCP5, MAP4K4, PLXNA2,
BST2, PRAME, NEU1, CRABP2, CYP4B1, TIPARP, RRAGD, VNN1, CCNA2, CHST15, ASPN, ATF4, HERC6, RAPGEF2, ARMCX3, NEDD9, RAB11FIP1, HSPB8, EDN1, AUTS2, SUPV3L1, OLFML2A, IFITM2, MSX1, CXCL2,
CDH11, FLT1, IFI6, MAP1LC3B, PCSK1N, MPRIP, ZC3H12A, PPFIBP1, RUNX1, GATA6, ATP6V1C1, PRKD2, OLFML2B, TDO2, LRP5, CD79B, SPRR3, RFTN1, ADM, TNFRSF21, ARHGAP17, CXCL14, PARP8, CDKN1A, GRB10,
TNNT1, GTPBP2, SLCO4A1, THBS2, LGALS8, TNFSF10, AHSA1, WT1, SPINK1, KRT13, PDGFRA, OAS1, KDR, HTR2B, DLST, SAMD9, CD200, DIPK1A, ITGA6, USP25, TAGLN, KRT6A, MEF2A, GBP2, POU2AF1,
AEBP1, RGL1, RHCG, LUM, EIF4G3, TGM1, GULP1, SCN3A, TMPRSS2, TPD52, PTP4A3, MARCHF6, WARS1, BAMBI, NRCAM, WWC1, RTP4, PNOC, NFE2L1, DOCK9, USP6NL, TMEM140, HSPA5, DYNLL1, VGLL4,
DNTT, HBEGF, DPP4, ERG, CXCL11, UXT, PRSS23, RRAD, OASL, PALLD, SLC34A2, RIT1, HSPB1, PARP12, SCPEP1, COL4A1, RC3H2, HLA-F, HSP90B1, SIK1, SLC38A1, NCOR2, CD34, BAZ2B, FGF9
